chlorzoxazone-1416
Homo sapiens, Harmonizome dataset CMAP Signatures of Differentially Expressed Genes for Small Molecules

Set type: small molecule perturbation
Association: gene-small molecule associations by differential expression of gene following small molecule perturbation
Measurement: gene expression by microarray

Increased expression (98):
- ACSBG2 (acyl-CoA synthetase bubblegum family member 2)
- AGAP2 (ArfGAP with GTPase domain, ankyrin repeat and PH domain 2)
- AGPAT2 (1-acylglycerol-3-phosphate O-acyltransferase 2)
- ALDH3B1 (aldehyde dehydrogenase 3 family member B1)
- ALX3 (ALX homeobox 3)
- ATOSB (atos homolog B)
- ATP8B2 (ATPase phospholipid transporting 8B2)
- BIRC7 (baculoviral IAP repeat containing 7)
- CACFD1 (calcium channel flower domain containing 1)
- CALB2 (calbindin 2)
- CAMKV (CaM kinase like vesicle associated)
- CAPN2 (calpain 2)
- CC2D1A (coiled-coil and C2 domain containing 1A)
- CLTA (clathrin light chain A)
- COL18A1 (collagen type XVIII alpha 1 chain)
- COL6A2 (collagen type VI alpha 2 chain)
- COMT (catechol-O-methyltransferase)
- CORT (cortistatin)
- CPM (carboxypeptidase M)
- CPNE7 (copine 7)
- CRYBG2 (crystallin beta-gamma domain containing 2)
- CYP27A1 (cytochrome P450 family 27 subfamily A member 1)
- DOC2B (double C2 domain beta)
- DTX2 (deltex E3 ubiquitin ligase 2)
- EIF1 (eukaryotic translation initiation factor 1)
- ERN2 (endoplasmic reticulum to nucleus signaling 2)
- FBXO31 (F-box protein 31)
- FGF4 (fibroblast growth factor 4)
- FGFR1 (fibroblast growth factor receptor 1)
- FMO4 (flavin containing dimethylaniline monoxygenase 4)
- GIT1 (GIT ArfGAP 1)
- GNAO1 (G protein subunit alpha o1)
- GNL1 (G protein nucleolar 1)
- GPR35 (G protein-coupled receptor 35)
- GSTA4 (glutathione S-transferase alpha 4)
- H6PD (hexose-6-phosphate dehydrogenase/glucose 1-dehydrogenase)
- HAMP (hepcidin antimicrobial peptide)
- HOXB1 (homeobox B1)
- HOXC4 (homeobox C4)
- IGHA1 (immunoglobulin heavy constant alpha 1)
- INO80B (INO80 complex subunit B)
- IQCC (IQ motif containing C)
- ITGA2B (integrin subunit alpha 2b)
- KCNF1 (potassium voltage-gated channel modifier subfamily F member 1)
- KCNJ5 (potassium inwardly rectifying channel subfamily J member 5)
- KCNK10 (potassium two pore domain channel subfamily K member 10)
- KIF25 (kinesin family member 25)
- LILRA4 (leukocyte immunoglobulin like receptor A4)
- LIMS2 (LIM zinc finger domain containing 2)
- MIIP (migration and invasion inhibitory protein)
- MRC2 (mannose receptor C-type 2)
- MUC5AC (mucin 5AC, oligomeric mucus/gel-forming)
- NCR2 (natural cytotoxicity triggering receptor 2)
- NFKB2 (nuclear factor kappa B subunit 2)
- NPEPL1 (aminopeptidase like 1)
- OR2H2 (olfactory receptor family 2 subfamily H member 2)
- PHF3 (PHD finger protein 3)
- PIN1P1 (peptidylprolyl cis/trans isomerase, NIMA-interacting 1 pseudogene 1)
- PLCG1 (phospholipase C gamma 1)
- PLD2 (phospholipase D2)
- PPARA (peroxisome proliferator activated receptor alpha)
- PPP1R13B (protein phosphatase 1 regulatory subunit 13B)
- PRB1 (proline rich protein BstNI subfamily 1)
- PRB3 (proline rich protein BstNI subfamily 3)
- PRLH (prolactin releasing hormone)
- PRODH2 (proline dehydrogenase 2)
- RAB2A (RAB2A, member RAS oncogene family)
- RAB40B (RAB40B, member RAS oncogene family)
- RAMP1 (receptor activity modifying protein 1)
- REM1 (RRAD and GEM like GTPase 1)
- RNF39 (ring finger protein 39)
- RPL23AP32 (ribosomal protein L23a pseudogene 32)
- RRAD (RRAD, Ras related glycolysis inhibitor and calcium channel regulator)
- SCN5A (sodium voltage-gated channel alpha subunit 5)
- SCNN1A (sodium channel epithelial 1 subunit alpha)
- SFTPC (surfactant protein C)
- SLC39A2 (solute carrier family 39 member 2)
- SLC4A4 (solute carrier family 4 member 4)
- SLC5A5 (solute carrier family 5 member 5)
- SPDEF (SAM pointed domain containing ETS transcription factor)
- SYN2 (synapsin II)
- TBX1 (T-box transcription factor 1)
- TFF1 (trefoil factor 1)
- TJAP1 (tight junction associated protein 1)
- TMCC2 (transmembrane and coiled-coil domain family 2)
- TMEM212 (transmembrane protein 212)
- TNFRSF8 (TNF receptor superfamily member 8)
- TRAPPC9 (trafficking protein particle complex subunit 9)
- TSPO2 (translocator protein 2)
- TUT1 (terminal uridylyl transferase 1, U6 snRNA-specific)
- UBTD1 (ubiquitin domain containing 1)
- VGF (VGF nerve growth factor inducible)
- VIPR2 (vasoactive intestinal peptide receptor 2)
- WDR62 (WD repeat domain 62)
- WIPI2 (WD repeat domain, phosphoinositide interacting 2)
- XPNPEP2 (X-prolyl aminopeptidase 2)
- ZC3H7B (zinc finger CCCH-type containing 7B)
- ZMIZ2 (zinc finger MIZ-type containing 2)

Decreased expression (98):
- PSMB10 (proteasome 20S subunit beta 10)
- GOLM1 (golgi membrane protein 1)
- KLF13 (KLF transcription factor 13)
- POMT1 (protein O-mannosyltransferase 1)
- OGDH (oxoglutarate dehydrogenase)
- MTG1 (mitochondrial ribosome associated GTPase 1)
- EIF3H (eukaryotic translation initiation factor 3 subunit H)
- RBM10 (RNA binding motif protein 10)
- NAGK (N-acetylglucosamine kinase)
- ZNHIT2 (zinc finger HIT-type containing 2)
- GIT2 (GIT ArfGAP 2)
- TMEM127 (transmembrane protein 127)
- SMG9 (SMG9 nonsense mediated mRNA decay factor)
- CSTPP1 (centriolar satellite-associated tubulin polyglutamylase complex regulator 1)
- WDR6 (WD repeat domain 6)
- GEMIN6 (gem nuclear organelle associated protein 6)
- ORC1 (origin recognition complex subunit 1)
- VPS28 (VPS28 subunit of ESCRT-I)
- APOC2 (apolipoprotein C2)
- PTOV1 (PTOV1 extended AT-hook containing adaptor protein)
- PLEKHM2 (pleckstrin homology and RUN domain containing M2)
- PEMT (phosphatidylethanolamine N-methyltransferase)
- H2BC6 (H2B clustered histone 6)
- USP5 (ubiquitin specific peptidase 5)
- NEU1 (neuraminidase 1)
- AAAS (aladin WD repeat nucleoporin)
- ENTPD6 (ectonucleoside triphosphate diphosphohydrolase 6)
- POP7 (POP7 ribonuclease P/MRP subunit)
- SPOUT1 (SPOUT domain containing methyltransferase 1)
- MNAT1 (MNAT1 component of CDK activating kinase)
- GBA1LP (glucosylceramidase beta 1 like, pseudogene)
- BCL7B (BAF chromatin remodeling complex subunit BCL7B)
- RECQL4 (RecQ like helicase 4)
- PDSS2 (decaprenyl diphosphate synthase subunit 2)
- JOSD1 (Josephin domain containing 1)
- MPG (N-methylpurine DNA glycosylase)
- KLHL21 (kelch like family member 21)
- SAC3D1 (SAC3 domain containing 1)
- GOLPH3L (golgi phosphoprotein 3 like)
- NDE1 (nudE neurodevelopment protein 1)
- DHX38 (DEAH-box helicase 38)
- ADAM15 (ADAM metallopeptidase domain 15)
- UBE2M (ubiquitin conjugating enzyme E2 M)
- TRIB1 (tribbles pseudokinase 1)
- TGFBRAP1 (transforming growth factor beta receptor associated protein 1)
- CAPNS1 (calpain small subunit 1)
- CMC4 (C-X9-C motif containing 4)
- MYLIP (myosin regulatory light chain interacting protein)
- CTDP1 (CTD phosphatase 1)
- CHAC1 (ChaC glutathione specific gamma-glutamylcyclotransferase 1)
- VILL (villin like)
- DHX8 (DEAH-box helicase 8)
- NRBP1 (nuclear receptor binding protein 1)
- NADSYN1 (NAD synthetase 1)
- MIS18BP1 (MIS18 binding protein 1)
- CDK5 (cyclin dependent kinase 5)
- PAGR1 (PAXIP1 associated glutamate rich protein 1)
- DMXL1 (Dmx like 1)
- TRAF6 (TNF receptor associated factor 6)
- ZC3H3 (zinc finger CCCH-type containing 3)
- EMC9 (ER membrane protein complex subunit 9)
- SPR (sepiapterin reductase)
- YIPF1 (Yip1 domain family member 1)
- PUS7L (pseudouridine synthase 7 like)
- RAB4B (RAB4B, member RAS oncogene family)
- BCL7C (BAF chromatin remodeling complex subunit BCL7C)
- PCBD1 (pterin-4 alpha-carbinolamine dehydratase 1)
- PUDP (pseudouridine 5'-phosphatase)
- TAF12 (TATA-box binding protein associated factor 12)
- LMAN2L (lectin, mannose binding 2 like)
- TRAPPC12 (trafficking protein particle complex subunit 12)
- MON1B (MON1 vesicular trafficking associated B)
- DHRS7B (dehydrogenase/reductase 7B)
- KLF2 (KLF transcription factor 2)
- TTC23 (tetratricopeptide repeat domain 23)
- ERCC2 (ERCC excision repair 2, TFIIH core complex helicase subunit)
- PIN1 (peptidylprolyl cis/trans isomerase, NIMA-interacting 1)
- SNX6 (sorting nexin 6)
- VPS52 (VPS52 subunit of GARP complex)
- WDR46 (WD repeat domain 46)
- WDR41 (WD repeat domain 41)
- NFE2 (nuclear factor, erythroid 2)
- PCTP (phosphatidylcholine transfer protein)
- KEAP1 (kelch like ECH associated protein 1)
- IFITM3 (interferon induced transmembrane protein 3)
- IP6K1 (inositol hexakisphosphate kinase 1)
- PPIEL (peptidylprolyl isomerase E like (pseudogene))
- PTPRCAP (protein tyrosine phosphatase receptor type C associated protein)
- LAMP5 (lysosome associated membrane protein 5)
- MT1HL1 (metallothionein 1H like 1)
- NCAPH (non-SMC condensin I complex subunit H)
- ORC3 (origin recognition complex subunit 3)
- AKT1 (AKT serine/threonine kinase 1)
- TRMT2A (tRNA methyltransferase 2A)
- RASSF1 (Ras association domain family member 1)
- FZD2 (frizzled class receptor 2)
- FANCF (FA complementation group F)
- NVL (nuclear VCP like)
